Organism: Homo sapiens
Source: Harmonizome dataset CMAP Signatures of Differentially Expressed Genes for Small Molecules
Set type: small molecule perturbation
Association: gene-small molecule associations by differential expression of gene following small molecule perturbation
Measurement: gene expression by microarray

Increased expression (100):
AAGAB, ABHD3, ADAMTS1, ADAMTS13, AKR1B10, AKR1C1, AKR1C2, AKR1C3, APOE, AREG, ATF7IP2, CBLB, CDKN1A, CFH, CIC, CLCF1, CRHR2, CSF1, CTIF, CXCL3, CXCL8, DDIT4, DGCR2, DHRS9, DIO2,
DNAJB1, DNAJB4, DSTYK, DUSP1, DUSP14, ECE1, ELF3, ESRRG, EXOSC2, EYA3, FAT2, FOSL2, FST, GABARAPL1, GAN, GCLC, GCLM, GNG3, GPRC5A, GRPEL1, HBEGF, HMOX1, HOMER3, HOXD1, HSPA1A,
HSPA6, HSPB8, HSPH1, HUWE1, ID4, IL12A, IL6R, JMJD6, JUND, KIAA0232, KLHL21, LILRB3, LOC399491, MAFF, MIR22HG, NQO1, OSGIN1, OXCT2, P4HA2, PFKFB3, PIP5K1A, PLK3, PTGS2, PTHLH, QTGAL,
RASAL2, RELB, RIT1, RPS6KB1, RUNX1, SEC24A, SLC10A1, SLC2A1, SLC7A11, SP4, SQSTM1, SRF, TAOK2, TAS2R10, TBXA2R, TGFB2, TNFSF9, TRIM16, TTC38, TXNRD1, UGCG, UGDH, YRDC, ZFP36, ZZEF1

Decreased expression (98):
ABHD18, ALKBH4, ANKRD36B, ASAP3, C14orf93, C1RL, CAPN5, CBR4, CBX7, CCDC106, CCN2, CFAP69, CIDEC, CTSF, CUL9, DEPTOR, DTX4, ENC1, FAM50B, FZD4, GAMT, GLS2, GNA14, GUCY1B1, GUSBP3,
H1-0, H2AC13, HOXA10, HOXA4, HOXA5, HOXB13, HOXB9, HSD17B2, IFIT1, IL17RB, IL33, IL7, KCNJ8, KYAT1, LOC730101, LRRC37A4P, LY6G5C, LY86, LYPD3, MANBA, MCC, MCMBP, MOB3B, MRNIP, MX1,
NAA80, NDP, NEDD9, NINJ1, NREP, NUDT6, OSGEPL1, OTUB2, OVGP1, P2RY6, PALMD, PAX6, PIGZ, POLL, POLM, POMT2, PRKAR2B, PRR15L, PTPRE, PTX3, RANBP6, RHPN1-AS1, SCEL, SEMA4D, SHROOM2,
SLC16A10, SLITRK5, SNPH, SPATA7, SPTLC3, SYT17, TENM4, THBS3, TMEM121, TNFSF15, TNS2, TRAF5, TRIM25, TRIM52, TRIM9, TRPV1, UNC119, WDR76, ZBED8, ZNF204P, ZNF205, ZNF365, ZNF442

Set: securinine-4493
